CPC006 HA1E 24H-abt-751-10.0
Homo sapiens, Enrichr library LINCS L1000 Chem Pert

Set type: genes differentially expressed after treatment with a drug or compound
Resource: https://clue.io/

Up-regulated or higher (72):
ABCA5, ACAD8, ACTL7A, ADAM12, AHCYL2, ALG12, APAF1, ARL6IP4, ATP6V0C, BAZ2A, BMP3, BRD3OS, C2CD2L, CA4, CAST, CCDC170, CCDC7, CDH3, CITED2, CPNE6, CPOX, CTBP2, DLEC1, DSP, DTNB,
EI24, EIF2B3, EPHX2, GNA15, H2BC8, HDAC6, IDS, IER3, IGHM, IGHMBP2, IL16, IMPG1, INO80B, INVS, ITGA10, ITGA2B, KDM4C, KIF22, LIMCH1, LINC00312, LINC01565, MACF1, MPZL1, NR4A2, NRF1,
OASL, P4HA2, PCNA, PDHX, PLXNB2, PPP1CA, PPP1R10, PRPF18, RNF34, RNF39, RUSF1, SEC63, SNX11, SYNRG, TAPBPL, TIMM9, TJAP1, TLE4, TLL2, TMEM63A, UTP25, WASHC3

Down-regulated or lower (129):
ABCC3, ABCE1, ACACB, ACO2, ACOX1, ADAM11, ADCY2, ADH5, ADI1, AGAP2, AGBL2, AICDA, AKT1, ANXA11, ARID5B, ARTN, ASB8, ASPH, ATP2A3, ATP5MJ, ATP6V0E2, B3GALT1, BCAP29, BEX4, BMP8B,
BNC2, BORA, C11orf71, C14orf93, CALM1, CALML3, CALR, CASKIN2, CBLB, CCDC59, CCDC91, CCDC92, CCL18, CCL8, CCNC, CDKN2D, CENPN, CEP135, CEP97, CES3, CHML, CLEC5A, CLOCK, CNOT3, CNOT4,
CNOT8, CNTLN, COA1, COLGALT2, COMT, COPB2, COQ8A, CRISP3, CRK, CSGALNACT2, CTRL, CUL5, DBR1, DCK, DCP1A, DDX10, DDX3X, DECR1, DHX9, DICER1, DUSP3, DUSP4, EGFR, ELAVL4, ELOVL6,
ERAL1, ERG, ETHE1, EXOC7, FGFR1, FLAD1, FMO2, FNDC4, GADD45B, GAPDH, GBP2, GUCY1A2, GULP1, H4C4, HLF, IER3IP1, IL22RA1, IQGAP1, LAGE3, LRRC41, LSR, MAPKAPK2, MYL9, MYO10, NAV2,
NCK2, ODAD2, PIP4K2B, PLEKHJ1, POP4, PPFIBP2, PPIA, PPIL2, PSMD9, PTPN21, RECK, REX1BD, RHOV, RPL39L, SHB, SPAG7, ST3GAL5, STIMATE, TGFBR2, TIPARP, TM9SF3, TMED10, TMEM258, TMEM267, TP53BP1,
WASF3, WIPI1, XBP1, ZNF586
